Organism: Homo sapiens
Source: CM4AI KOLF21J CRISPRi Gene Perturbation Atlas, Harmonizome

Up-regulated genes (329):
ABCB5 ACAN ADAM10 ADGRB2 AFF2 AHCY AJAP1 ALDH1A1 ALDH1L1 ANAPC2 ANGPTL4 ANKRD31 ANO1 ANO3 ANXA1 APOA2 AQP4 ARC ARHGAP27 ARHGEF12 ARID5B ARL11 ASMT ATP10B ATP6V1G2
BAHCC1 BAIAP3 BCAS1 BEST2 BET1 BRF2 BRME1 BRMS1 BTG4 BTNL2 C17orf113 C1orf116 C1orf146 C1R C22orf15 C3orf22 C9 CA10 CACNB3 CAMK1G CAMK2A CASP10 CASP2 CBLN1 CCDC159
CCDC170 CCDC63 CCDC81 CCDC92B CD300A CD38 CD84 CDHR4 CFAP44 CFAP47 CFAP65 CGN CHMP1A CIART CLDN5 CMTM5 COL15A1 COL16A1 CPHXL CRYBA4 CSAG2 CSF1 CSNK1G2 CSPG4 CST6
CTDSPL CTSS CYBB CYGB DCHS1 DCLK2 DEFB131B DGKH DGKI DMD DNAI2 DNAJB2 DNAJC5G DRD4 DUSP10 DUSP15 DUSP19 EML3 ENDOV ENO2 ENOX1 ENTPD3 EPDR1 EPSTI1 ERCC2
ERFE EVI5L FAM234B FAM24B FERMT3 FEZ2 FGFR3 FGR FKBP2 FKBP6 FLNC FLYWCH2 FMR1NB FRMPD2 FUT3 FUT4 GABPB2 GDF5 GDPD4 GLP1R GLRA1 GPAT2 GPNMB GPR179 GPR6
GRIN2B GRIN3A GRK7 GSTM2 GUCY1B1 H2BC10 H2BC8 H3C1 H3C4 H4C1 H4C2 HCK HRC HRK HSD3B7 ID4 IGSF10 IL1RAPL1 INPP1 INPP4B ITGA3 ITGB3BP JAKMIP1 KCNJ10 KCNK4
KCNQ4 KLK11 KLK8 LAYN LCLAT1 LCN10 LEAP2 LGR5 LINGO2 LITAF LOC124900192 LOC124903233 LRRC45 LRRC4B LYL1 MAFA MAMLD1 MAPK15 MASP1 MATN1 MEDAG MICALL2 MKX MMP19 MOG
MPZL3 MROH6 MYH7B MYO1H MYO7A NANOGP8 NCR1 NFYC NGF NOX3 NR4A1 NRIP1 NTF3 NXT1 ODAD1 OR1L8 OR2H2 OR6J1 OTUB2 PABPC1L2B PAM PAQR6 PCDHA4 PCDHB16 PCDHGA9
PCDHGB1 PCDHGB7 PHETA1 PIERCE2 PLAGL1 PLAT PLCD4 PMP22 POLR2J2 PPP1R3G PPP1R9B PRDM12 PRDM16 PRKCA PROM2 PROSER3 PRSS2 PSD4 PSORS1C1 PTGES PTPN6 PTPN7 PTPRB PWWP3B PYDC1
RAD51AP2 RFPL2 RIF1 RNF112 ROPN1 RTBDN RTEL1 RUFY4 SACK1A SDC3 SDCBP2 SDR42E1 SERTAD4 SEZ6L SFRP1 SGMS2 SHANK1 SHB SHCBP1L SHLD3 SIPA1L1 SLA SLC14A2 SLC22A2 SLC22A25
SLC25A22 SLC5A9 SMG9 SMYD5 SNAI1 SNAP25 SNX22 SORL1 SPAG8 SPATA16 SPATA2L SPATC1 SPDYE2B SPINT4 SPTBN5 SRD5A1 ST6GALNAC1 STX18 SULT1A2 SUSD5 SWSAP1 SYCP1 TBX19 TBX6 TBXA2R
TDRD1 TEAD2 TEKTIP1 TENT5D TERB1 TF TFEB TFR2 TGM6 THEM6 TMEM17 TMEM233 TMEM235 TMEM88 TMIGD2 TMPRSS5 TMPRSS6 TMPRSS7 TNNC1 TNNT2 TOGARAM2 TRHR TRMT44 TRPV3 TSLP
TSNAXIP1 TUBA3D TUSC3 TYMP UBR1 UBXN11 UNC5A USH1G USP6 VPS50 WDR24 WIF1 WNK2 YIPF5 YPEL4 ZBTB12 ZFP28 ZNF174 ZNF221 ZNF223 ZNF343 ZNF441 ZNF527 ZNF528 ZNF750
ZNF831 ZNG1F ZSCAN20 ZXDB

Silenced gene: EIF3M
